# Radotinib_HepG2/C3A

Organism: Homo sapiens
Source: Harmonizome dataset Tahoe Therapeutics Tahoe 100M Perturbation Atlas
Set type: drug perturbation
Association: gene-drug perturbation associations by differential expression of gene following drug perturbation
Measurement: gene expression by RNA-seq

Radotinib perturbation in HepG2/C3A cell line (Tahoe Therapeutics)

Increased expression (100):
ERRFI1, AKAP12, SERPINE1, FN1, ITGA2, SVIL, SERPINA1, SPTBN1, C3, ELL2, PLCB1, TNS1, TF, NEDD9, PRAG1, HSP90AB1, HIVEP2, VMP1, FAT1, PLOD2, PEG3, LOC112694756, VEGFA, RPL3, ASAP2,
JMJD1C, TBC1D8, CCL20, ITGB5, DOCK5, GRB10, ACSL3, RAI14, MCL1, DDIT4, FOS, EEF2, SESTD1, ARHGAP21, ERO1A, MAML2, TCIM, UBR4, RASGRF2, NPM1, AFDN, WWTR1, FTH1, PTP4A1, CRY1,
VPS54, HSP90B1, RNF19A, IGFBP1, NKD1, DNAH17, UACA, GK, EEF1A1, GMDS, DSPP, ABTB3, LMCD1, TGFBR2, KALRN, WWC2, FAM13A, SMAD3, OSBPL10, SLC2A3, ITGA1, RUNX1, BHLHE40, PKP4, TXNRD1,
FNDC3B, NUP58, DLC1, RAPGEF2, A2M, MALT1, SNX9, ARRDC3, NGLY1, ATP10A, MYO6, RPS6KA3, ATF3, GCLC, PTPRN2, ANKH, FERMT1, KRT23, DIP2B, MATR3, PPP1R15A, EPAS1, NDRG1, IL1RAP, PSMD14

Decreased expression (100):
- APOA2 (apolipoprotein A2)
- TPT1 (tumor protein, translationally-controlled 1)
- TMSB10 (thymosin beta 10)
- LRMDA (leucine rich melanocyte differentiation associated)
- GPC6 (glypican 6)
- MT2A (metallothionein 2A)
- GAPDH (glyceraldehyde-3-phosphate dehydrogenase)
- VCL (vinculin)
- RPS24 (ribosomal protein S24)
- ZBTB20 (zinc finger and BTB domain containing 20)
- PLIN2 (perilipin 2)
- PTCHD4 (patched domain containing 4)
- RPL11 (ribosomal protein L11)
- HMGA1 (high mobility group AT-hook 1)
- RPS8 (ribosomal protein S8)
- RPS21 (ribosomal protein S21)
- PDLIM5 (PDZ and LIM domain 5)
- RPL35A (ribosomal protein L35a)
- RPL37A (ribosomal protein L37a)
- RNF213 (ring finger protein 213)
- ATXN1 (ataxin 1)
- FTL (ferritin light chain)
- RPL34 (ribosomal protein L34)
- RPLP1 (ribosomal protein lateral stalk subunit P1)
- GPC3 (glypican 3)
- MARCKS (myristoylated alanine rich protein kinase C substrate)
- RPLP2 (ribosomal protein lateral stalk subunit P2)
- RPLP0 (ribosomal protein lateral stalk subunit P0)
- SOX5 (SRY-box transcription factor 5)
- INTS6 (integrator complex subunit 6)
- DST (dystonin)
- LPP (LIM domain containing preferred translocation partner in lipoma)
- ACTG1 (actin gamma 1)
- RPS27A (ribosomal protein S27a)
- TM4SF1 (transmembrane 4 L six family member 1)
- ISG15 (ISG15 ubiquitin like modifier)
- DTNA (dystrobrevin alpha)
- PTPRK (protein tyrosine phosphatase receptor type K)
- RPL23 (ribosomal protein L23)
- RPS19 (ribosomal protein S19)
- EXT1 (exostosin glycosyltransferase 1)
- RPL9 (ribosomal protein L9)
- GNAS (GNAS complex locus)
- STAU1 (staufen double-stranded RNA binding protein 1)
- APOE (apolipoprotein E)
- ITGAV (integrin subunit alpha V)
- SLC16A3 (solute carrier family 16 member 3)
- KIF21A (kinesin family member 21A)
- S100A9 (S100 calcium binding protein A9)
- ROBO1 (roundabout guidance receptor 1)
- STAT1 (signal transducer and activator of transcription 1)
- AMBP (alpha-1-microglobulin/bikunin precursor)
- SLC20A2 (solute carrier family 20 member 2)
- SAMD4A (sterile alpha motif domain containing 4A)
- RPS6 (ribosomal protein S6)
- HSP90AA1 (heat shock protein 90 alpha family class A member 1)
- PTMA (prothymosin alpha)
- RPS23 (ribosomal protein S23)
- PHF3 (PHD finger protein 3)
- RPL28 (ribosomal protein L28)
- IRF2BP2 (interferon regulatory factor 2 binding protein 2)
- RPS13 (ribosomal protein S13)
- PTPRF (protein tyrosine phosphatase receptor type F)
- IFI6 (interferon alpha inducible protein 6)
- PERP (p53 apoptosis effector related to PMP22)
- AHSG (alpha 2-HS glycoprotein)
- RPL31 (ribosomal protein L31)
- IFITM1 (interferon induced transmembrane protein 1)
- UGP2 (UDP-glucose pyrophosphorylase 2)
- RPS14 (ribosomal protein S14)
- IGF2 (insulin like growth factor 2)
- RPL12 (ribosomal protein L12)
- RPS12 (ribosomal protein S12)
- B2M (beta-2-microglobulin)
- TPM4 (tropomyosin 4)
- ABTB2 (ankyrin repeat and BTB domain containing 2)
- MYO1E (myosin IE)
- ZMYND8 (zinc finger MYND-type containing 8)
- RPL38 (ribosomal protein L38)
- RPS29 (ribosomal protein S29)
- RPL32 (ribosomal protein L32)
- MIDN (midnolin)
- SOX4 (SRY-box transcription factor 4)
- EIF2AK2 (eukaryotic translation initiation factor 2 alpha kinase 2)
- YWHAB (tyrosine 3-monooxygenase/tryptophan 5-monooxygenase activation protein beta)
- H3-3B (H3.3 histone B)
- MYL12A (myosin light chain 12A)
- ARID3A (AT-rich interaction domain 3A)
- CAPZB (capping actin protein of muscle Z-line subunit beta)
- KPNB1 (karyopherin subunit beta 1)
- PEBP1 (phosphatidylethanolamine binding protein 1)
- RPL5 (ribosomal protein L5)
- RPS10 (ribosomal protein S10)
- IFIH1 (interferon induced with helicase C domain 1)
- UBE2D2 (ubiquitin conjugating enzyme E2 D2)
- NPAS2 (neuronal PAS domain protein 2)
- RIGI (RNA sensor RIG-I)
- GNB1 (G protein subunit beta 1)
- RALY (RALY heterogeneous nuclear ribonucleoprotein)
- CKAP4 (cytoskeleton associated protein 4)
